Organism: Homo sapiens
Source: Enrichr library RNAseq Automatic GEO Signatures Human
Set type: genes differentially expressed between conditions of a GEO RNA-seq study

Up-regulated or higher (250):
CDK14, ATP2B1, ST14, PCNX1, LNX1, SPAG5, RBM12B, MISP, ZDHHC17, METTL17, TESMIN, MATCAP2, CDC27, TCFL5, ZNF516, CRELD1, CITED4, ASXL1, PRXL2C, NREP, TMEM245, NUDCD1, ADGRA3, PSRC1, DCAF7,
HTR2C, KLF8, PRXL2A, CEP170, ZNF740, BUB1, SNX1, PAQR8, DEGS1, BEND7, NSMF, BRDT, SLC34A2, ARHGEF17, S100A16, MAPK8, CDC42BPA, NBR1, CTNNAL1, PRKX, DEPDC1, HDAC6, BLMH, TGFBR1, C1QTNF3-AMACR,
TMTC2, AKR7A2P1, NKAP, RBL2, VASH2, NIPSNAP1, CRYBG3, BUB1B, CCBE1, ARHGAP11A, H2AZ2, FBXO7, CPT2, CPS1, HSF2, LBR, IFNGR2, LIMA1, NSMCE1, ARHGAP29, TUT4, NBPF15, SH3KBP1, ZC3H7A, ZNF451,
USP9Y, GLIS3, DLC1, ARHGAP26, HS6ST2, FUT8, UBE2C, PTPRK, PIM2, TGIF2, ABHD10, HAUS1, NAMPT, TMEM92, NDFIP1, CKAP2, WWC2, BTG2, KMT2A, RHOXF1P1, TNFSF10, SLC19A3, MYO1B, UIMC1, FBXO17,
IFT25, ABCC1, RNF8, CTD-3074O7.11, CEP55, RECQL, CCDC144CP, ADGRG3, ITGB5, PSIP1, PTAR1, TBC1D4, ZNF589, ATM, CEP120, P3H1, IDE, MXI1, SPECC1, HELZ, RBMX, MND1, ATF7IP, CMTM4, RB1,
LMO7, RBFOX2, BICD1, LPP, ECHDC2, HMGB2, DPPA3, CASP6, TTC21B, SEPHS2, PRORP, CAPN2, FGF11, GOLGA2P7, ZNF670, ZBTB18, ATP11C, RASGRF2, UBTD2, ARPC5, FDFT1, STMN1, GPX8, SMARCD1, ACSL4,
USP18, SLC2A14, GSTA4, SHTN1, GNB4, GKAP1, PIGC, NUDCD2, ANLN, KNSTRN, CCDC50, EMILIN2, TCEAL4, TRERF1, ATP11B, ASPM, CBFA2T2, CKAP2L, CENPF, KIF20A, DDX3Y, FNBP1L, CNOT8, ZNF652, MFHAS1,
OAT, LAPTM4B, KIF13B, ACO1, IGSF9, SEMA4C, PTTG1, ADD3, PKP4, MEX3A, CD24, GALNT7, NEK2, NUSAP1, DEPDC7, RRM2B, CASTOR3P, EFNA5, LPCAT3, RSPRY1, E2F5, ATF2, CNTRL, HAUS6, NPPB,
PTGDS, NCOA1, MPHOSPH9, GLUL, SARAF, DDHD1, FXR1, LAMB1, F3, LDLRAD3, SMAD1, SUMO1, ERC2, NR6A1, BTRC, SINHCAF, YEATS2, HIVEP2, NAP1L2, S100A10, SLC36A1, TFDP2, HJURP, RUMY4, SACM1L,
ABCC4, APAF1, ZNF639, NPHP3, IPMK, SMARCAL1, PTN, RP5-1021I20.4, ZKSCAN8, SUGP2, CTDSPL, LZTFL1, CYFIP2, F2R, CLDN12, RUMY2, PRRG1, SLC1A1, DLGAP5, PALS2, CDKN3, P4HA1, USP32P2, WWTR1, SRGAP2C

Down-regulated or lower (250):
ABTB2, AC007041.2, AC007326.1, AC016577.1, ACOT11, ACOT2, ADAMTS2, ADM, AFF1, AKAP8, ALAS1, ALG5, ANGPT2, ANKFN1, APOA2, ARHGAP24, ATOSA, ATP10D, ATP6V0C, ATP6V0D1, BCL9L, BLNK, C20orf141, CAPRIN1, CCNB1IP1,
CCR7, CDC6, CGB3, CGB5, CGB7, CGB8, CGREF1, CLEC1A, COBLL1, COL7A1, CPM, CSRNP1, CTB-60B18.6, CTC-479C5.6, CTDSP2, CTSL, CUL2, CYP11A1, CYP19A1, DEK, DEPDC1B, DHRS9, DLX5, DNAJB9, DOCK4,
DOP1B, DSCR4, E2F8, EAF1, EDARADD, EEA1, EEIG1, EHD1, EHD3, EIF4G1, EIF4G2, EIF5, ENDOU, EPB41L3, ERVFRD-1, ERVV-1, ERVV-2, ERVW-1, ESRRG, ETV4, EZR, FAR2, FBXO32, FBXO45, FDX1,
FER1L4, FEZ2, FHDC1, FICD, FIP1L1, FLCN, FOXI3, FRMPD1, GAN, GEM, GLCCI1, GLDN, GLTP, GMEB1, GMPPB, GNE, HAP1, HERPUD1, HES1, HES2, HID1, HOPX, HSD11B2, HSPB8, IFRD1,
IMPA2, INSL4, IQANK1, JAG1, JUNB, KCTD10, KCTD6, KHK, KIAA1671, KIF2A, KLF11, KLHL8, KRT18, KRT23, LAX1, LHB, LIMK2, LY6G6C, LYN, LYPD3, MAN1A2, MAST4, MCAM, MCPH1, MCUR1,
MED13, MFSD2A, MICALL2, MIDN, MILR1, MMEL1, MMP15, MREG, MRPL49, MT4, MTM1, NABP1, NCOA3, NDUFS3, NEURL1, NFYB, NOS3, NR1H4, NUS1, OAF, OSBPL11, OTUB2, OVOL1, P4HB, PAK4,
PDLIM2, PER2, PGCKA1, PGF, PHLDB3, PHOSPHO1, PIK3AP1, PIK3C2A, PKP2, PLPP3, POU2F3, PPFIBP1, PPP1CB, PPY, PRDM1, PREB, PREX1, PRKAG2, PRKCH, PRKCZ, PRR9, PTGES, RAB23, RAB31, RELA,
RGL2, RGS3, RHOB, RIPK2, RIPOR2, RNF103, RNF6, RP11-2C24.9, RP11-343C2.11, RP11-64B16.2, RRBP1, RRM2, RYBP, S100A9, S100P, SBSN, SDC1, SDC3, SELENOS, SELENOT, SEMA3G, SERPINB2, SERPINB9, SGK1, SH3PXD2B,
SH3TC2, SLC19A1, SLC22A11, SLC38A9, SLC40A1, SLC43A2, SLC68A1, SLC7A8, SLTM, SMAD9, SMG8, SPATS2L, SPIRE2, SQSTM1, STX11, TACC2, TBX3, TCL1B, TCP11L2, TDRP, TENT5B, TGFB3, THEM5, TMEM40, TNFAIP6,
TNFRSF1B, TNS3, TOB2, TOX4, TREML2, TREML3P, TRIM43, TUBB3, TUFT1, UMPS, UNK, USP16, XBP1, XKRX, ZBTB38, ZFYVE26, ZNF280A, ZNF292, ZNF556, ZNF57, ZNF672, ZNF696, ZNF750, ZNF77, ZSWIM8

Gene list: Ovo-Like Transcript Bewo Trophoblast GSE66962 1
Study: GSE66962
